Organism: Homo sapiens
Source: Enrichr library LINCS L1000 Chem Pert
Set type: genes differentially expressed after treatment with a drug or compound
Resource: https://clue.io/

Up-regulated or higher (188):
A2M, ABHD4, ACKR3, ADAMDEC1, ADH1B, AGR2, AKR1C1, AKR1C2, APOD, AQP1, ARL6IP5, ASPN, ATP5MC2, ATP6AP1, ATP9A, BAZ2B, BCAS3, BNIP3L, BSG, C1orf54, C1QB, CA12, CALCOCO1, CBLB, CCNG2,
CCPG1, CD58, CDKN1A, CEBPA, CFD, CGA, CLEC3B, CLU, COL1A2, COL21A1, COL2A1, COL3A1, CPA3, CREBL2, CRYAB, CST3, CTSA, CXCL14, CXCL9, CYB5R1, CYFIP2, DAG1, DCN, DDR1, DEFB1,
DHRS3, DKK3, DLG5, DST, EAPP, EFHC1, EFNA1, EPAS1, EPHX1, FAXDC2, FBLN1, FBLN2, FCGBP, FOXO4, FXR1, GABARAPL1, GATA3, GLUL, GOLGB1, GPNMB, GPX2, GPX3, GSN, H1-2, HBP1,
HEY1, HLA-DQA1, HLA-E, HOXA5, HOXB2, HSPA2, HSPB8, ID4, IDO1, IDS, IFI27, IFITM1, IGFBP3, IL2RB, IRF9, JUP, KCNJ2, KDM5B, KIF2C, KLHL24, KRT18, KRT19, KRT8, LAMP2, LDOC1,
LGALS3BP, LITAF, LOC100272216, LRRC1, LTBP1, LTBP3, LXN, MAF, MAGEA3, MAGEA6, MXRA5, MYH11, MYO5C, NAV2, NEBL, NFE2L1, NIBAN1, NR3C1, NUCB2, NUPR1, ORAI3, OSBPL9, P4HTM, PBX1, PBXIP1,
PDCD4, PERP, PIK3IP1, PIK3R3, PLCB1, PLPP3, PLVAP, PLXNB2, PNRC1, PROM1, PRSS23, QPCT, QPRT, RARRES1, RASGRP1, RCN1, RETREG1, RGS1, RGS5, RNASE6, ROBO1, RPS27L, RPS4Y1, S100A4, SARAF,
SCPEP1, SELENBP1, SELENOP, SEMA3C, SERINC1, SERPINF1, SKAP2, SLC16A4, SLC25A14, SLC2A3, SLC67A1, SPATA20, SPINT1, SQSTM1, STC1, SULF1, SULT1A1, SULT1A2, SYNE2, SYNM, TCIM, TFPI, TLE2, TMEM59, TMT1A,
TOX3, TPSAB1, TSC22D3, TSKU, UCP2, ULK1, VAV3, VWA5A, WDTC1, XIST, YPEL5, ZNF91, ZSCAN18

Down-regulated or lower (134):
- ABCE1 (ATP binding cassette subfamily E member 1)
- ABCF2 (ATP binding cassette subfamily F member 2)
- ACTN1 (actinin alpha 1)
- ADRB2 (adrenoceptor beta 2)
- ANXA3 (annexin A3)
- BOP1 (BOP1 ribosomal biogenesis factor)
- BYSL (bystin like)
- CCN1 (cellular communication network factor 1)
- CCNA2 (cyclin A2)
- CCND1 (cyclin D1)
- CCNF (cyclin F)
- CD24 (CD24 molecule)
- CDC20 (cell division cycle 20)
- CDC25A (cell division cycle 25A)
- CDC6 (cell division cycle 6)
- CDCA4 (cell division cycle associated 4)
- CDK4 (cyclin dependent kinase 4)
- COTL1 (coactosin like F-actin binding protein 1)
- CSE1L (chromosome segregation 1 like)
- CXCL8 (C-X-C motif chemokine ligand 8)
- CYCS (cytochrome c, somatic)
- DBF4 (DBF4-CDC7 kinase regulatory subunit)
- DDX21 (DExD-box helicase 21)
- DKC1 (dyskerin pseudouridine synthase 1)
- DNAJC9 (DnaJ heat shock protein family (Hsp40) member C9)
- DPH2 (diphthamide biosynthesis 2)
- DTL (denticleless E3 ubiquitin protein ligase adapter)
- DUSP4 (dual specificity phosphatase 4)
- DUSP6 (dual specificity phosphatase 6)
- DUSP7 (dual specificity phosphatase 7)
- ECI2 (enoyl-CoA delta isomerase 2)
- EGR1 (early growth response 1)
- EIF4EBP1 (eukaryotic translation initiation factor 4E binding protein 1)
- EMG1 (EMG1 N1-specific pseudouridine methyltransferase)
- EMP1 (epithelial membrane protein 1)
- EMX2 (empty spiracles homeobox 2)
- EREG (epiregulin)
- EXOSC2 (exosome component 2)
- EZH2 (enhancer of zeste 2 polycomb repressive complex 2 subunit)
- F3 (coagulation factor III, tissue factor)
- FABP5 (fatty acid binding protein 5)
- FAM216A (family with sequence similarity 216 member A)
- FANCG (FA complementation group G)
- FEN1 (flap structure-specific endonuclease 1)
- FOSL1 (FOS like 1, AP-1 transcription factor subunit)
- GAL (galanin and GMAP prepropeptide)
- GART (phosphoribosylglycinamide formyltransferase, phosphoribosylglycinamide synthetase, phosphoribosylaminoimidazole synthetase)
- GINS1 (GINS complex subunit 1)
- GINS2 (GINS complex subunit 2)
- GRPEL1 (GrpE like 1, mitochondrial)
- HNRNPAB (heterogeneous nuclear ribonucleoprotein A/B)
- INHBA (inhibin subunit beta A)
- JPT1 (Jupiter microtubule associated homolog 1)
- KIF14 (kinesin family member 14)
- KIF20A (kinesin family member 20A)
- KLK10 (kallikrein related peptidase 10)
- KRT6B (keratin 6B)
- LBR (lamin B receptor)
- LMNB1 (lamin B1)
- LRRC59 (leucine rich repeat containing 59)
- LYN (LYN proto-oncogene, Src family tyrosine kinase)
- MAK16 (MAK16 homolog)
- MAP4K4 (mitogen-activated protein kinase kinase kinase kinase 4)
- MCL1 (MCL1 apoptosis regulator, BCL2 family member)
- MCM10 (minichromosome maintenance 10 replication initiation factor)
- MCM3 (minichromosome maintenance complex component 3)
- MCM4 (minichromosome maintenance complex component 4)
- MCM6 (minichromosome maintenance complex component 6)
- MELK (maternal embryonic leucine zipper kinase)
- MRTO4 (MRT4 homolog, ribosome maturation factor)
- MYC (MYC proto-oncogene, bHLH transcription factor)
- NAE1 (NEDD8 activating enzyme E1 subunit 1)
- NAMPT (nicotinamide phosphoribosyltransferase)
- NAV3 (neuron navigator 3)
- NME1 (NME/NM23 nucleoside diphosphate kinase 1)
- NOC3L (NOC3 like DNA replication regulator)
- NOLC1 (nucleolar and coiled-body phosphoprotein 1)
- NOP16 (NOP16 nucleolar protein)
- NPM3 (nucleophosmin/nucleoplasmin 3)
- PAICS (phosphoribosylaminoimidazole carboxylase and phosphoribosylaminoimidazolesuccinocarboxamide synthase)
- PAK1IP1 (PAK1 interacting protein 1)
- PCNA (proliferating cell nuclear antigen)
- PDSS1 (decaprenyl diphosphate synthase subunit 1)
- PHLDA1 (pleckstrin homology like domain family A member 1)
- PHLDA2 (pleckstrin homology like domain family A member 2)
- PNP (purine nucleoside phosphorylase)
- POLE2 (DNA polymerase epsilon 2, accessory subunit)
- POLR1G (RNA polymerase I subunit G)
- POLR3G (RNA polymerase III subunit G)
- POP5 (POP5 ribonuclease P/MRP subunit)
- PPIF (peptidylprolyl isomerase F)
- PRKCA (protein kinase C alpha)
- PRPF4 (pre-mRNA splicing tri-snRNP complex factor PRPF4)
- PRPS1 (phosphoribosyl pyrophosphate synthetase 1)
- PSMG1 (proteasome assembly chaperone 1)
- PSPH (phosphoserine phosphatase)
- PUM3 (pumilio RNA binding family member 3)
- PUS7 (pseudouridine synthase 7)
- RANBP1 (RAN binding protein 1)
- RFC2 (replication factor C subunit 2)
- RFC3 (replication factor C subunit 3)
- RIOX2 (ribosomal oxygenase 2)
- RRM2 (ribonucleotide reductase regulatory subunit M2)
- RRP1B (ribosomal RNA processing 1B)
- RRS1 (regulator of ribosome synthesis 1)
- RXYLT1 (ribitol xylosyltransferase 1)
- S100A2 (S100 calcium binding protein A2)
- SACS (sacsin molecular chaperone)
- SCGB1D2 (secretoglobin family 1D member 2)
- SEH1L (SEH1 like nucleoporin)
- SERPINE1 (serpin family E member 1)
- SERPINE2 (serpin family E member 2)
- SIGMAR1 (sigma receptor chaperone 1)
- SNAI2 (snail family transcriptional repressor 2)
- SPDL1 (spindle apparatus coiled-coil protein 1)
- SRI (sorcin)
- SRM (spermidine synthase)
- SRSF7 (serine and arginine rich splicing factor 7)
- STEAP1 (STEAP family member 1)
- STOML2 (stomatin like 2)
- TFF3 (trefoil factor 3)
- THBS1 (thrombospondin 1)
- TIPARP (TCDD inducible poly(ADP-ribose) polymerase)
- TIPIN (TIMELESS interacting protein)
- TMEM158 (transmembrane protein 158)
- TRIP13 (thyroid hormone receptor interactor 13)
- TUBA4A (tubulin alpha 4a)
- TUBB6 (tubulin beta 6 class V)
- UAP1 (UDP-N-acetylglucosamine pyrophosphorylase 1)
- UCHL5 (ubiquitin C-terminal hydrolase L5)
- UPP1 (uridine phosphorylase 1)
- VRK1 (VRK serine/threonine kinase 1)
- WDR43 (WD repeat domain 43)
- ZNF22 (zinc finger protein 22)

Gene set: LJP005 MCF10A 24H-geldanamycin-3.33
